Organism: Homo sapiens
Source: CM4AI KOLF21J CRISPRi Gene Perturbation Atlas, Harmonizome

Up-regulated genes (244):
HBZ, MROH5, ARL5A, LRRC73, C5AR2, TREX2, ADTRP, LGI1, MZB1, MBD3L3, RS1, PENK, CROCC2, CCL17, TTBK1, PCDHA8, LOC124906010, POU2AF2, SCEL, NLRP14, SLC28A2, VSIG10L2, EIF1, NOD2, ZNF738,
SLN, ANKRD60, SLC22A9, GIPC1, SESN2, NPM1, CFAP45, AQP7, TOPAZ1, AAAS, CXCL14, HAPLN1, C3orf22, TRPA1, MAGEC3, TM6SF2, TNFSF4, ROPN1B, FCRLB, DHCR7, ELOVL3, SPMIP10, CPHXL, SPATA31G1, PSMA8,
PTPN23, LTK, LETM2, RGS4, CYP3A4, ASB15, LY6G5C, PSORS1C1, OR14A16, CABLES1, OR2A14, DNAI7, ADAM20, ITGAL, SLC28A3, ARMC12, SLC3A2, USP9X, SHOX, PCDHGB3, ZNF701, RTN4R, SMIM10L2B, HSD17B7, SLC5A1,
OR2A5, HLA-DPB1, VN1R2, C16orf54, SYCE3, SNAPC4, LRRC24, S100A14, NXF2, CAMKK2, GBA3, PLXNB3, HTR3C, CLCNKB, PLEKHG7, LRRK2, MGAT4D, TOP3B, EPHB2, PRDM1, NPM2, ID1, MTRFR, TNFRSF13B, MT1M,
C9orf78, MAS1, POLB, GTF2H2C, MAP3K7CL, SYNPO2L, C2orf78, PNLDC1, TTC9B, PGPEP1L, KCNK7, ZNF148, LGALS9, EMD, PSD2, ATP2C1, SLC7A1, COL17A1, IL4, FAM221B, SLC30A4, OLFM4, UBAP1, SPRN, ARID2,
TAS2R4, TRIM74, ARL5C, NGF, GRAP, OOSP3, C11orf96, ERVFRD-1, DCTN1, EHBP1, ALDH3B2, TMEM256, SPATS1, FABP4, LTF, ATP5F1A, SYTL4, ADAD2, SIGLEC1, STMN4, SMPD3, BNIP1, HNMT, PKIG, LAX1,
TREM2, FAM177B, VCP, EZHIP, ITGBL1, NMUR1, HES2, CXCR6, IBSP, NIPAL4, CSTL1, PRR23A, MSX1, CBX8, ODF4, KLHDC1, ANKRD30B, CES2, H2BC1, TRAM1, OTOF, PITX2, IL10RB, MYF6, HUS1B,
FATE1, APOL6, TEKT3, ARHGDIB, CATSPERT, TRIM62, MS4A4E, RGS12, PRSS21, TRIM31, TPK1, ADRB1, CST4, TUBA4B, CHRNA6, CCDC43, FADS6, ITGB7, EPRS1, KPTN, INO80B, SEC22C, ANGPTL6, CBLIF, NIP7,
COL20A1, DLK2, PAX9, EDNRB, PCDHGA7, RPS26, ADAMTSL2, PSG3, GJC1, MT1A, RNASE6, CLEC14A, IGFL3, PPARG, FOLR3, GSTT4, TRIM60, PTH1R, B3GNT2, SETSIP, IL16, SSTR5, BANP, TRIM58, LBHD2,
RNASE9, MPP2, GSC, IRX5, MYLK3, CCDC68, TES, RNF139, BLVRA, FAM187B, FXYD2, CCN3, C7orf33, CFAP100, LRRC74B, TOMM20L, DCSTAMP, TNFRSF10C, SLC49A4

Silenced gene: CIDEA
